GSE206400 1 V 2 NUSINERSEN MOUSE
Mus musculus, Enrichr library RummaGEO DrugPerturbations 2025

Study: GSE206400
Set type: genes differentially expressed after treatment with a drug or compound
Resource: https://rummageo.com/

Up-regulated or higher (42):
- Gas6 (growth arrest specific 6)
- Nap1l4 (nucleosome assembly protein 1-like 4)
- Tmem59 (transmembrane protein 59)
- Pter (phosphotriesterase related)
- C1qtnf5 (C1q and tumor necrosis factor related protein 5)
- Ube2u (ubiquitin-conjugating enzyme E2U (putative))
- Cplx1 (complexin 1)
- Slc2a4 (solute carrier family 2 (facilitated glucose transporter), member 4)
- H1f2 (H1.2 linker histone, cluster member)
- Spock2 (sparc/osteonectin, cwcv and kazal-like domains proteoglycan 2)
- Nkiras1 (NFKB inhibitor interacting Ras-like protein 1)
- Suclg1 (succinate-CoA ligase, GDP-forming, alpha subunit)
- Kcmf1 (potassium channel modulatory factor 1)
- Adissp (adipose secreted signaling protein)
- Eef2 (eukaryotic translation elongation factor 2)
- Slc25a23 (solute carrier family 25 (mitochondrial carrier; phosphate carrier), member 23)
- Praf2 (PRA1 domain family 2)
- Cdip1 (cell death inducing Trp53 target 1)
- Faim2 (Fas apoptotic inhibitory molecule 2)
- Scn1b (sodium channel, voltage-gated, type I, beta)
- Fgf9 (fibroblast growth factor 9)
- Limk1 (LIM domain kinase 1)
- Tango2 (transport and golgi organization 2)
- Tnip1 (TNFAIP3 interacting protein 1)
- Eml2 (echinoderm microtubule associated protein like 2)
- Epb41l3 (erythrocyte membrane protein band 4.1 like 3)
- Chmp4b (charged multivesicular body protein 4B)
- Ndufa12 (NADH:ubiquinone oxidoreductase subunit A12)
- Ccdc200 (coiled coil domain containing 200)
- Dgat2 (diacylglycerol O-acyltransferase 2)
- Kifc3 (kinesin family member C3)
- Rhob (ras homolog family member B)
- Exoc3l4 (exocyst complex component 3-like 4)
- Cs (citrate synthase)
- Dlst (dihydrolipoamide S-succinyltransferase)
- Wbp2 (WW domain binding protein 2)
- Zdhhc22 (zinc finger, DHHC-type containing 22)
- Aldoc (aldolase C, fructose-bisphosphate)
- Mdfic2 (MyoD family inhibitor domain containing 2)
- Rnasek (ribonuclease, RNase K)
- Kcnk12 (potassium channel, subfamily K, member 12)
- Vamp1 (vesicle-associated membrane protein 1)

Down-regulated or lower (23):
Nyap2, Gria2, Nrp2, Tex15, Setd1b, Siva1, Tnrc18, Nbeal1, Gucy1a2, Dnah9, Chmp4c, Xkr6, Sox4, Tent5c, Cxcr3, Snapc3, Pard3, Kmt2a, Fbxo30, Scai, Mdn1, Csmd2, Ccdc88a
